Organism: Homo sapiens
Source: Harmonizome dataset Tahoe Therapeutics Tahoe 100M Perturbation Atlas
Set type: drug perturbation
Association: gene-drug perturbation associations by differential expression of gene following drug perturbation
Measurement: gene expression by RNA-seq

Increased expression (100):
- SERPINE1 (serpin family E member 1)
- FBN1 (fibrillin 1)
- LOXL2 (lysyl oxidase like 2)
- KCNMA1 (potassium calcium-activated channel subfamily M alpha 1)
- LOX (lysyl oxidase)
- SOD2 (superoxide dismutase 2)
- ABCA1 (ATP binding cassette subfamily A member 1)
- TRIO (trio Rho guanine nucleotide exchange factor)
- IGFBP3 (insulin like growth factor binding protein 3)
- DLG1 (discs large MAGUK scaffold protein 1)
- AKAP12 (A-kinase anchoring protein 12)
- COL1A2 (collagen type I alpha 2 chain)
- UBC (ubiquitin C)
- AKT3 (AKT serine/threonine kinase 3)
- COL5A2 (collagen type V alpha 2 chain)
- FNDC3B (fibronectin type III domain containing 3B)
- COL3A1 (collagen type III alpha 1 chain)
- TNIP1 (TNFAIP3 interacting protein 1)
- IQGAP1 (IQ motif containing GTPase activating protein 1)
- AUTS2 (activator of transcription and developmental regulator AUTS2)
- OGA (O-GlcNAcase)
- ATP13A3 (ATPase 13A3)
- SBF2 (SET binding factor 2)
- MYH9 (myosin heavy chain 9)
- WDFY1 (WD repeat and FYVE domain containing 1)
- STC1 (stanniocalcin 1)
- SPTBN1 (spectrin beta, non-erythrocytic 1)
- ELL2 (elongation factor for RNA polymerase II 2)
- FLNB (filamin B)
- APP (amyloid beta precursor protein)
- THBS2 (thrombospondin 2)
- DCBLD2 (discoidin, CUB and LCCL domain containing 2)
- OPTN (optineurin)
- P4HA1 (prolyl 4-hydroxylase subunit alpha 1)
- GPC6 (glypican 6)
- PLAT (plasminogen activator, tissue type)
- SPARC (secreted protein acidic and cysteine rich)
- SERPINE2 (serpin family E member 2)
- GOLGA4 (golgin A4)
- BNIP3L (BCL2 interacting protein 3 like)
- SLC5A3 (solute carrier family 5 member 3)
- SETD5 (SET domain containing 5)
- COL8A1 (collagen type VIII alpha 1 chain)
- RHOBTB3 (Rho related BTB domain containing 3)
- ARL15 (ARF like GTPase 15)
- CYLD (CYLD lysine 63 deubiquitinase)
- FNIP1 (folliculin interacting protein 1)
- GOLGA2 (golgin A2)
- ZBTB20 (zinc finger and BTB domain containing 20)
- ZEB1 (zinc finger E-box binding homeobox 1)
- ADAM17 (ADAM metallopeptidase domain 17)
- DENND5A (DENN domain containing 5A)
- UAP1 (UDP-N-acetylglucosamine pyrophosphorylase 1)
- SEPTIN9 (septin 9)
- P4HA2 (prolyl 4-hydroxylase subunit alpha 2)
- DPYSL3 (dihydropyrimidinase like 3)
- MTR (5-methyltetrahydrofolate-homocysteine methyltransferase)
- KLF7 (KLF transcription factor 7)
- FBXL7 (F-box and leucine rich repeat protein 7)
- YEATS2 (YEATS domain containing 2)
- PSD3 (pleckstrin and Sec7 domain containing 3)
- WTAP (WT1 associated protein)
- DST (dystonin)
- PALM2AKAP2 (PALM2 and AKAP2 fusion)
- SLC22A23 (solute carrier family 22 member 23)
- ERRFI1 (ERBB receptor feedback inhibitor 1)
- AFDN (afadin, adherens junction formation factor)
- MMAB (metabolism of cobalamin associated B)
- FNBP4 (formin binding protein 4)
- CD109 (CD109 molecule)
- ARRDC3 (arrestin domain containing 3)
- NAP1L1 (nucleosome assembly protein 1 like 1)
- NAV2 (neuron navigator 2)
- B2M (beta-2-microglobulin)
- DCAF6 (DDB1 and CUL4 associated factor 6)
- HIP1 (huntingtin interacting protein 1)
- ITSN2 (intersectin 2)
- GLS2 (glutaminase 2)
- ITCH (itchy E3 ubiquitin protein ligase)
- MMP12 (matrix metallopeptidase 12)
- ZEB2 (zinc finger E-box binding homeobox 2)
- ESYT2 (extended synaptotagmin 2)
- TNKS (tankyrase)
- CLU (clusterin)
- NHS (NHS actin remodeling regulator)
- NFE2L1 (NFE2 like bZIP transcription factor 1)
- RICTOR (RPTOR independent companion of MTOR complex 2)
- USP34 (ubiquitin specific peptidase 34)
- PPFIBP1 (PPFIB scaffold protein 1)
- PHC3 (polyhomeotic homolog 3)
- TTC3 (tetratricopeptide repeat domain 3)
- ITGB1 (integrin subunit beta 1)
- ANKRD36 (ankyrin repeat domain 36)
- MXI1 (MAX interactor 1, dimerization protein)
- NDRG1 (N-myc downstream regulated 1)
- TMOD1 (tropomodulin 1)
- STK10 (serine/threonine kinase 10)
- PCGF5 (polycomb group ring finger 5)
- VPS13C (vacuolar protein sorting 13 homolog C)
- SFTPA2 (surfactant protein A2)

Decreased expression (100):
- VIM (vimentin)
- CDH13 (cadherin 13)
- POTEF (POTE ankyrin domain family member F)
- TMSB10 (thymosin beta 10)
- S100A10 (S100 calcium binding protein A10)
- ADAMTS6 (ADAM metallopeptidase with thrombospondin type 1 motif 6)
- GAPDH (glyceraldehyde-3-phosphate dehydrogenase)
- PODXL (podocalyxin like)
- MAP1B (microtubule associated protein 1B)
- KCNQ5 (potassium voltage-gated channel subfamily Q member 5)
- TPM4 (tropomyosin 4)
- FN1 (fibronectin 1)
- HSP90AA1 (heat shock protein 90 alpha family class A member 1)
- DIRAS3 (DIRAS family GTPase 3)
- SAMD9 (sterile alpha motif domain containing 9)
- IFITM3 (interferon induced transmembrane protein 3)
- SUCNR1 (succinate receptor 1)
- ASPH (aspartate beta-hydroxylase)
- ABI3BP (ABI family member 3 binding protein)
- HSPA5 (heat shock protein family A (Hsp70) member 5)
- CENPF (centromere protein F)
- EGFR (epidermal growth factor receptor)
- CCND1 (cyclin D1)
- ENO1 (enolase 1)
- PTPN14 (protein tyrosine phosphatase non-receptor type 14)
- ITGA3 (integrin subunit alpha 3)
- AHNAK (AHNAK nucleoprotein)
- RIGI (RNA sensor RIG-I)
- LRRC17 (leucine rich repeat containing 17)
- RPS8 (ribosomal protein S8)
- MX2 (MX dynamin like GTPase 2)
- RPL35A (ribosomal protein L35a)
- NAV1 (neuron navigator 1)
- PLXNA2 (plexin A2)
- ISG15 (ISG15 ubiquitin like modifier)
- IFI6 (interferon alpha inducible protein 6)
- RPLP1 (ribosomal protein lateral stalk subunit P1)
- DGKG (diacylglycerol kinase gamma)
- TPT1 (tumor protein, translationally-controlled 1)
- RPL28 (ribosomal protein L28)
- ACTG1 (actin gamma 1)
- RPS6 (ribosomal protein S6)
- EFNA5 (ephrin A5)
- SORBS2 (sorbin and SH3 domain containing 2)
- PKM (pyruvate kinase M1/2)
- CACNA2D3 (calcium voltage-gated channel auxiliary subunit alpha2delta 3)
- HSPB1 (heat shock protein family B (small) member 1)
- IL7R (interleukin 7 receptor)
- RPL37A (ribosomal protein L37a)
- SP100 (SP100 nuclear body protein)
- TUBB4B (tubulin beta 4B class IVb)
- FLT1 (fms related receptor tyrosine kinase 1)
- HSP90AB1 (heat shock protein 90 alpha family class B member 1)
- RPS24 (ribosomal protein S24)
- SPDL1 (spindle apparatus coiled-coil protein 1)
- CUX1 (cut like homeobox 1)
- YWHAB (tyrosine 3-monooxygenase/tryptophan 5-monooxygenase activation protein beta)
- SLC38A1 (solute carrier family 38 member 1)
- RPS6KA2 (ribosomal protein S6 kinase A2)
- KRT81 (keratin 81)
- PFN1 (profilin 1)
- IFIT2 (interferon induced protein with tetratricopeptide repeats 2)
- RPL23 (ribosomal protein L23)
- KIAA1549L (KIAA1549 like)
- S100A6 (S100 calcium binding protein A6)
- RPLP2 (ribosomal protein lateral stalk subunit P2)
- LOC112694756 (uncharaterized LOC112694756)
- ARPC2 (actin related protein 2/3 complex subunit 2)
- HS3ST3A1 (heparan sulfate-glucosamine 3-sulfotransferase 3A1)
- PCDH7 (protocadherin 7)
- SEC61G (SEC61 translocon subunit gamma)
- SH3KBP1 (SH3 domain containing kinase binding protein 1)
- IFIT3 (interferon induced protein with tetratricopeptide repeats 3)
- PMP22 (peripheral myelin protein 22)
- RPL35 (ribosomal protein L35)
- IFITM1 (interferon induced transmembrane protein 1)
- TPM1 (tropomyosin 1)
- RPL31 (ribosomal protein L31)
- RPS23 (ribosomal protein S23)
- TIMP2 (TIMP metallopeptidase inhibitor 2)
- RPS15 (ribosomal protein S15)
- FMN2 (formin 2)
- PDE4D (phosphodiesterase 4D)
- SMC4 (structural maintenance of chromosomes 4)
- RPS19 (ribosomal protein S19)
- HMGB1 (high mobility group box 1)
- RPS14 (ribosomal protein S14)
- NAV3 (neuron navigator 3)
- ALCAM (activated leukocyte cell adhesion molecule)
- EXT1 (exostosin glycosyltransferase 1)
- HLA-C (major histocompatibility complex, class I, C)
- OAS2 (2'-5'-oligoadenylate synthetase 2)
- PEA15 (proliferation and apoptosis adaptor protein 15)
- IFI27 (interferon alpha inducible protein 27)
- LGALS1 (galectin 1)
- HLCS (holocarboxylase synthetase)
- KRT18 (keratin 18)
- SAMD9L (sterile alpha motif domain containing 9 like)
- STAT1 (signal transducer and activator of transcription 1)
- TNS3 (tensin 3)

Set: Atazanavir (sulfate)_A-172
Atazanavir (sulfate) perturbation in A-172 cell line (Tahoe Therapeutics)
